Pivampicillin
Homo sapiens, Enrichr library LINCS L1000 Chem Pert Consensus Sigs

Set type: genes differentially expressed after treatment with a drug or compound
Resource: https://maayanlab.cloud/sigcom-lincs/#/Download

Up-regulated or higher (246):
CDC42, HMG20B, GLDC, BEX1, NCAPD3, IL1R1, SCD5, ANXA11, FGF13, CLTA, HACD2, RPL36, CYP1A1, KIN, KIF1C, TFF3, TIGAR, ACTA1, MCM10, EPCAM, CDC25B, KRT81, MYL1, CENPN, ACTA2,
ACAT2, GNPAT, SSR3, PTTG1, HOXC4, IL17RB, BCAT1, CAT, MCF2L, YME1L1, ADAMTS1, GPNMB, IGLL1, PYCARD, CCL18, SIM2, FAIM, PRKCQ, ENC1, TRAPPC4, GREB1, ANKRD11, VSNL1, MAGEC2, CHKA,
RAB33A, TM4SF1, THBS1, TM9SF2, SFRP1, POPDC3, KLHL41, C3, CEMIP, RGS10, AAMDC, SF3A2, TNNI1, CPNE1, PEBP1, SMYD2, LRIG1, REX1BD, TIMM9, SLC1A4, SNAP91, ITIH2, RRBP1, HSBP1, RCAN1,
CCL2, ACSL4, CEMIP2, MRPL57, CXCL5, RARRES1, GMDS, GDI2, GGCT, SLC2A3, CACYBP, ENOPH1, MT1X, MYH2, SNRPG, FASN, SERPINA5, WIF1, NTS, UPP1, APMAP, TMX4, CCL21, HOXC10, REG1B,
CLDN10, ELOVL2, HOXC6, CCL19, FXR1, PLIN3, TIMM23, SLC39A6, TEX10, DSP, PCNA, CSNK2B, CTSZ, DLG5, CHEK1, CCL20, NDUFB8, ACP1, FNTA, LUM, RPS27L, POLR2H, SLIRP, GPX4, ACSL1,
CTSW, SERPINA3, EVI2A, PROSER1, SH3BP4, CDC42SE1, TPM3, ARMCX2, STAR, MAGEC1, PSMD2, ADCY1, UPF3A, ISG20L2, A2M, THBS2, IDI1, TSEN2, BHLHE41, CXADR, SGPL1, UCP2, ACTN2, S100A11, MAMLD1,
SLN, MAGEA1, TXNDC9, DLK1, ITM2A, XBP1, PEG3, NKX2-2, SLC5A6, MAGEA12, FGG, THAP12, PLCB4, TOP2B, STC1, CHGB, AHSG, ZFP36L2, CLNS1A, ATP1B3, PRSS12, TNFAIP3, CDC123, DEPTOR, ZBTB16,
RPL36AL, PHYH, MT2A, PDGFRA, STXBP6, CASP2, SOAT1, MUC13, TF, DMBT1, MGST3, IMPDH2, APOD, FABP5, OPN3, PHLDA1, SCAND1, SS18L2, PAK1, PDCD4, SLC12A2, HSPA14, MAGEA6, PECR, TPRKB,
SNRPB, MRPL48, BCAS1, CREM, TRH, GLA, POLR1D, NPY1R, COQ8A, NEDD9, APOH, CLU, COL15A1, GTPBP8, PLEKHJ1, JAG1, TM4SF4, TESC, FGL1, SCGB2A2, CHP1, MRPS16, DHRS2, SMS, TNC,
TPM2, SHTN1, SNAP25, LGR5, NQO1, THYN1, PPM1H, LMCD1, CDC20, MAGEA3, TIMM8B, AFP, INSR, BAMBI, ATXN1, MAP6D1, FAR2, AP1S1, GOLGA8A, CYP1B1, FIS1

Down-regulated or lower (246):
ACKR3, ACO2, AHCYL2, AHNAK, AHNAK2, AIM2, AIMP1, AK4, ALDH6A1, ALDH8A1, ALOX5, AMT, ANXA1, APLP2, APOBEC3G, APOL1, APOL3, AQP1, AQP3, ARB2A, ARPP19, ATF3, ATP10D, AXL, BAALC,
BAD, BAZ2B, BCHE, BTN3A3, C1R, C1RL, C5AR1, CA12, CAPN2, CASP1, CASP8, CBY1, CD14, CD36, CD93, CDA, CDC42EP3, CDK17, CEACAM6, CELSR1, CHST15, CHST2, CITED2, CKB, CLCN3,
CLEC7A, CLIC4, CNN3, COBLL1, COLEC12, COXFA4L2, CRIP2, CRYAB, CTSH, CUX1, CX3CR1, CXCL10, CYBB, CYP2J2, CYP4F3, DACH1, DAPK1, DCHS1, DENND5A, DESI1, DFFA, DGLUCY, DNAJA3, DNAJC7, DUSP1,
DUSP5, EGLN3, EIF5, EPHA2, EPHB2, EPHX2, EPYC, ERAP1, ERBIN, EZR, FABP4, FAM117A, FAM13A, FCGR2A, FERMT2, FGFR1, FKBP2, FRY, FTH1, G0S2, GANAB, GAREM1, GBP1, GBP2, GCH1,
GJA1, GLYR1, GNG12, GPM6B, GPR88, GRN, GUCY1A1, GUK1, HBB, HMGCS1, HMGCS2, HS2ST1, HSD17B6, HSDL2, ID1, ID4, IFI27, IGFBP4, ITGA3, IVNS1ABP, JCHAIN, KANK1, KIAA0753, KLK7, KRT5,
KRT6A, KRT6B, LAMA4, LDHB, LOXL2, LYPD3, LYST, MALL, MAP3K5, MAPK1IP1L, MARCKSL1, MEIS2, MGRN1, MLLT3, MMP12, MN1, MSLN, MT1M, MXD1, MXI1, MYCL, NAV2, NFYC, NINJ1, NOTCH1,
NPL, NR2F2, NUPR1, OLFML2A, P3H2, PACSIN2, PAN2, PCP4, PDAP1, PDE10A, PDIA3, PDZK1IP1, PELI1, PENK, PER3, PF4, PFKM, PKN2, PLAAT4, PLBD1, PLEKHA5, PLSCR4, PNMA2, PPL, PPP1R15A,
PPP1R3C, PPT1, PRKCA, PRKD3, PSAP, PTGER4, PTN, RAPGEF2, RBFOX2, RBM38, RC3H2, RCBTB2, RCN1, REEP1, RGCC, RHOB, RHOBTB3, RIDA, RNF10, RNF11, RNF130, RNF19B, RPS4Y1, RUVBL1, RXRA,
S100A12, S100A2, SELENBP1, SERPINB2, SERPINB4, SERPINB5, SIK1, SIRT3, SLC15A2, SLC16A1, SLC2A1, SLC39A8, SLC6A8, SLIT2, SOD2, SORBS1, SP140L, SPON1, ST13, TAL1, TAPBPL, TCN1, TIMP3, TLE4, TLK2,
TMED5, TMEM158, TNFAIP2, TNFSF10, TOMM34, TPD52L1, TPP1, TRAPPC3, TSPAN12, TSPAN7, U2AF1, UBQLN2, VCAM1, ZBTB20, ZEB1, ZFP36L1, ZMYM4, ZNF185, ZNF423, ZNF83, ZSCAN31
